4-Chloroaniline-75 mg/kg in CMC-Rat-Kidney-1d
Rattus norvegicus, Enrichr library DrugMatrix

Set type: genes differentially expressed in rat or human cells and tissues after a compound
Resource: https://ntp.niehs.nih.gov/drugmatrix/

Up-regulated or higher (308):
Aadat, Abcb6, Acaa1b, Acaa2, Acadl, Acadvl, Acox1, Acsm2, Acta2, Acy1, Adamts1, Adi1, Adora3, Adtrp, Agxt2, Aifm1, Ak4, Akr1b15, Akr7a3, Aldh6a1, Ankrd37, Anp32a, Anpep, Apoe, Araf,
Arl6ip5, Atf3, Atp5f1a, Atp5mf, Baat, Bach1, Banf1, Bhlhe40, Bmp4, Btg2, Bzw1, C13h1orf115, C1qbp, Ca2, Canx, Cbs, Ccng1, Cd63, Cd74, Cdip1, Ces1c, Ces1e, Chd1l, Chmp5, Chpt1,
Chst10, Ciapin1, Cisd1, Cisd2, Cisd3, Clic4, Clk4, Cndp1, Comt, Coprs, Cpq, Cpt1a, Crat, Crym, Cth, Ctsc, Ctsf, Ctsh, Cxcl10, Cxcl12, Cyb5a, Cyb5b, Cyp2c11, Cyp2e1, Cyp4a8,
Cyp4f6, Decr1, Depp1, Dmgdh, Dpp7, Dusp2, Dusp5, Dynll2, Echdc2, Eci3, Egr1, Egr2, Elovl1, Ephx1, Ephx2, Eps8, Ergic1, Etfb, F3, F5, Fah, Fam111a, Fbxo9, Fcgrt, Fmo3,
Fos, Foxa3, Ftcd, Fth1, G0s2, G6pc1, Gabarap, Gadd45a, Galnt2, Gc, Gclc, Gclm, Gda, Gdi2, Gem, Ggh, Gipc2, Glul, Gpm6a, Grn, Gsta2, Gsta3, Gstp1, Gstt3, Gucy1b2,
Hacl1, Hadh, Hao2, Herpud1, Hibadh, HIST1H4B, Hmga2, Hmgn3, Hnrnpa1, Hnrnpf, Hoga1, Hpn, Hrg, Hspa8, Htra1, Iah1, Id3, Idh3g, Ier2, Ifrd1, Igfbp3, Il33, Jun, Junb, Kcna2,
Khk, Klf6, Kmo, Kmt2b, Lad1, Lamp2, Ldhb, Ldhd, Litaf, LOC103690178, LOC302085, Ltn1, Lyplal1, Macrod1, Maf, Mag, Map2k5, Mgat3, Mgp, Mif, Mmp2, Mogs, Mpdu1, Mrpl16, Mrps18b,
Nat8f3, Ndel1, Ndufa3, Nlgn2, Nptxr, Nr0b2, Ntmt1, Os9, Osgin1, Pabir1, Pah, Palm2akap2, Papss2, Pccb, Pck1, Pdk2, Pecr, Perp, Pex13, Pfdn2, Pgap6, Pgrmc1, Pigr, Plau, Plekhb2,
Pnrc1, Popdc2, Ppp1cb, Ppp1r1a, Prdx1, Prelid1, Prodh2, Prpsap2, Psma2, Psmd2, Ptprj, Pts, Pxmp2, Pyroxd2, Rab21, Rai14, Rarres2, Rbm8a, Rdh16, RGD1561181, RGD1564906, Rhoa, Rhoc, Rhog, Rida,
Ripk4, Rpl29, Rpl6, Rps11, Rps17, Rps3a, Rps8, Rpsa, Rrp7a, RT1-Da, S100b, Sat2, Sccpdh, Scn4a, Sdhd, Selenbp1, Septin4, Sert1, Sertad1, Sik1, Skap2, Slc17a5, Slc22a12, Slc22a5, Slc25a20,
Slc25a25, Slc25a30, Slc27a2, Slc30a9, Slc31a1, Slc37a4, Slc3a1, Slc3a2, Slc4a4, Slc6a13, Slc6a18, Slc7a12, Slc7a7, Slc7a9, Slco1a1, Slco1a8, Smad5, Sod1, Sod2, Sorbs1, Src, Stradb, Sult1c2a, Dst, Sypl1,
Syvn1, Tacr1, Tfam, Tgif1, Thnsl2, Tmbim6, Tmed10, Tmem134, Tmem205, Tmem252, Tmlhe, Tns1, Tpp1, Tprkb, Tsc22d1, Txnip, Ube2b, Ube2j2, UGT1A6, Umod, Upb1, Uqcrc2, Uqcrh, Vdac2, Vmp1,
Vps25, Vps29, Vps51, Zbtb7a, Zfp36, Zfp36l1, Zfp36l2, Zfp638

Down-regulated or lower (292):
Flna, Bri3, Tbce, Wdr1, Furin, Mpc1, Maf1, Kdelr2, Ppp1r18, Znrf1, Cd1d1, Bsg, Nrep, Smndc1, Selenow, Rpl10, Plod2, Dennd5a, Grem1, Hipk1, Akt1, Sub1, Pgk1, Dusp7, Cav1,
Lrpap1, Thap4, LOC494529, Brox, Hsbp1, Cfl1, Ppfibp1, Swi5, Anxa5, Smim7, Ssr2, Fgfr2, Atp1b1, Tnc, Rab17, Rps19, Tpm4, Tmpo, Spp1, Folr1, Pitpnb, Btbd1, Ncbp1, Ndufb8, Eln,
Tff3, Ybx1, Sult1a1, Rpl32, Laptm4b, Pgam1, Cstb, Dnpep, Hexa, LOC690109, Rtl8a, Zfx, Macroh2a1, Psat1, Gspt1, Kiaa1191, Igfbp5, Slc38a2, Odc1, Marchf6, Tmem43, Uba2, Snw1, Calb1, Wdr77,
Atp5mc3, Ube2z, Selenop, Cdc42, Ppp2cb, Kifc1, Dpp4, Galnt11, Col6a3, Cavin3, Pttg1ip, Ucp1, Rps10, Ptpn11, Mtch2, Prdx2, Atp5mc1, Ndufb11, Psma5, Anapc5, Slc22a2, Mcee, Vdr, Cdc50a, Hcfc1r1,
Tln2, Ptpn6, Stk10, Raly, Tfrc, Sae1, Prkar2a, Mrps7, Plcg1, Cotl1, Col4a5, Lamp1, Creld2, Ndufb10, Acly, Hs1bp3, Arf4, Ltbp4, Plbd2, Tuba1b, Dynll1, Klk1b3, Ezr, Akr1b1, Trim28,
Ppif, Hspe1, Klf15, Dek, Calm3, Wbp2, Ybx3, Ccni, Psmd11, Lrp2, Cs, Cxxc5, Hspa4, Aldh3a2, Srsf5, Med20, Nek7, Tln1, Dab2ip, Slc25a36, Srrm2, Hnrnpk, Ibsp, Ndrg1, Tm9sf2,
Ahcy, Cryab, Tubb4b, Rmnd5a, Cggbp1, Cib1, Nudt4, Rbm39, Cops9, Degs1, Psmb7, Terf2, Bkgd, Mapt, Abcb10, Dhrs3, Mxd4, Pdia3, Hmgn1, Atp5mc2, Tram1, Washc3, Stt3b, Sec11a, Tmem256,
Atp5po, Gatm, Pmpca, Rnf10, Cdh1, Atp5f1c, Hprt1, Adss2, Nedd4, Fem1b, S100a1, Marcks, Gfm1, Gpx3, Slc6a8, Phb2, Eif4g2, Defb1, Emc3, Tsc22d3, Snx5, Map4k3, Tmed7, Prph, Ubqln4,
Faap24, Uso1, Krt7, Immt, Ankrd13c, Notch2, Mrps16, Tmem183a, Tmem14c, Psmb3, Mrpl53, Ciao2a, Dnajc9, Alas2, Akr1a1, Ubl3, Tubb5, Bckdhb, Crtap, Bmal1, Fhl1, Atp6v1a, Fbln5, Tprg1l, Stmn1,
Lyz2, HIAT1, Txn1, Msrb1, Wdr13, Pole4, Nid2, Cltrn, Tbc1d14, Atp6ap2, Tcp1, Myh9, C18h18orf32, Tnfsf12, Sephs2, Wdfy1, S100a16, Rps6, Calm2, Snx3, Copz1, Rpl39, Col4a1, Cox7b, Eif5,
Tgm2, Hsd11b2, Selenof, Rpl10a, Stmp1, Eef2, Ankrd10, Spop, Slc19a1, Lamb1, Spp2, Etnk1, Prc1, Ethe1, Gamt, Anxa1, Apcs, Ndufa5, Cpeb4, Sparc, Rab11a, Atp5f1d, Gnb1, Gpr21, Tagln,
Micos10, Lamtor1, Atrnl1, Dio1, Mal2, Diaph1, Rere, Ldha, Sptbn1, Apoo, Son, Tagln2, Pnp, Coa5, Mtarc2, Lgals3bp, Fahd2a
